Organism: Homo sapiens
Source: Harmonizome dataset Tahoe Therapeutics Tahoe 100M Perturbation Atlas
Set type: drug perturbation
Association: gene-drug perturbation associations by differential expression of gene following drug perturbation
Measurement: gene expression by RNA-seq

Increased expression (100):
MYH9 NAMPT SPARC ELL2 HSP90AB1 TRIO FN1 SOD2 UGCG FNDC3B ZNF292 NAV2 PGK1 CADM1 MXI1 EEF2 SPTBN1 UBA6 MYOF PDE10A ARRDC3 TOP2A PLOD2 STAT1 HELZ
SPAG9 PRELID2 NPM1 ATP13A3 P4HA1 OGA FMNL2 ITGB1 HIF1A GBE1 RPS12 FHIP1A PABPC1 TENT5A MKI67 ERO1A CTNNB1 LAMP2 MSN RAI1 CENPF BASP1 HNRNPA1 RB1CC1 ANLN
GOLGA4 YWHAZ FLNB KMT2E ESYT2 TNIP1 ICAM1 OPTN RBPJ COL8A1 IGFN1 ZMIZ1 WDFY1 FNIP1 YEATS2 SNX9 PNISR FLNA FAM13A PCBP2 RTN4 USP9X BNIP3 STC1 NPEPPS
SFTPA2 TSC22D2 CEP250 TPM3 EGLN1 HNRNPU SET EEF1A1 RPS2 GPRC5A CCNL1 KIF4A PTPRJ WTAP MLLT10 ABCA1 USP37 XPO1 CDK19 APLP2 SRRM2 B2M PKM APP TPX2

Decreased expression (100):
GLIS3, GAPDH, IGFBP3, VCL, BICC1, IQCJ-SCHIP1, IER3, HLA-B, HMGA2, ZSWIM6, FTH1, EXT1, INTS6, TPT1, FTL, PAPPA, HSPA5, TMSB10, CDH13, PALLD, KYNU, HLA-A, AKAP12, EGR1, PTPRK,
MAGI2, AHNAK, NABP1, GNB1, RPL35A, PALM2AKAP2, CTSD, NAV1, AGAP1, RPS24, ENO2, TPM1, BTG1, SLC38A2, ZBTB20, HERC4, NHS, ATRX, NTN4, SAMD3, LOC112694756, EIF4G3, MAP1B, IARS1, PHLDA1,
GOLGB1, ADAM12, VIM, FAM20C, DIAPH2, ATG7, SOX5, OSMR, RAI14, RAB7A, CPEB4, RAB31, SMAD2, RPL36A, CLMP, SLC4A7, HDAC9, ACTG1, TLE4, ZCCHC7, GOPC, N4BP2L2, VTI1A, IL1RAPL1, RPL38,
SLC38A1, CNTN6, RPL31, AFF3, ZDHHC14, ATP2B1, RPS13, ZFAND3, RPLP2, TRIM55, SMURF2, ZBTB38, DDIT3, PDLIM5, UBC, UBASH3B, ARIH1, SFRP1, TUT7, EIF1, STXBP5, HLA-E, ANKS1B, CUX1, ARFGAP3

Gene set: Flumatinib (mesylate)_SNU-423
Flumatinib (mesylate) perturbation in SNU-423 cell line (Tahoe Therapeutics)
